Organism: Homo sapiens
Source: Enrichr library Disease Perturbations from GEO
Set type: genes differentially expressed in disease samples or models against controls
Resource: http://www.ncbi.nlm.nih.gov/geo/

Up-regulated or higher (207):
SCGB1D2, CAPN2, UCP2, DSTN, CRISP2, AGR2, PIP, PI3, TMEM123, HLA-C, HMGN3, MGP, ATP5MK, TMEM263, SF3B1, SELENOP, LTF, IGKV1OR2-108, UAP1, PROM1, RPL41, SYNM, HNRNPH1, DMBT1, SLC38A2,
CA2, IGHV4-31, CKM, MT-ND4, ACSL1, SOSTDC1, PSMB9, BIRC2, EEF1A1P9, SLC6A14, CXCL9, SACM1L, PSMC6, IGLJ3, ADAR, ITM2B, LCN2, HERPUD1, CRISP3, MAGT1, HIF1A, SRP9, MUC7, RPL10A, ANXA3,
HLA-E, UBD, MFSD1, OPRPN, EEF1A1, EPCAM, OAT, TFF1, SDCBP, SARAF, TBCA, RPL37A, RARRES1, FDFT1, HIGD1A, NCOA4, GSKIP, DDX17, RAP1B, IGHG2, GNAS, CFL1, CDK2AP1, FTH1P5, RPL32,
HLA-DQA1, GALNT7, ITGAV, BTN3A2, GBP3, LYZ, PAPSS2, PPP1CC, NAE1, HLA-A, IGKV3D-15, SSTR5-AS1, LOC100505937, MT-ND3, PPA1, RPS4X, MAPK6, UBB, S100P, TSPAN13, HBB, HLA-G, RASSF3, MRFAP1, ACTR3,
PIGR, HLA-DRA, CALM2, SCGB2A2, AK3, YWHAE, TDP2, ARF4, GOLM1, XIST, MMADHC, B2M, VAMP7, HMGN2, IFITM1, HNRNPA1P10, DEK, RAB1A, HUWE1, SPARCL1, MYH2, PRDX4, UBE4A, ATP5F1C, XBP1,
FDCSP, C6orf58, RPS3A, FAM3B, SMR3A, SAT1, MLIP, HLA-B, SLC12A2, MT-CO1, RPL39, PPP2CB, PPP1CB, SNX3, UBE2Q2, HLA-DPA1, TNFSF15, STAT1, HLA-F, DYNLT1, LYPLA1, C6orf62, YWHAG, SELENOK, TUBA1A,
CXCL10, RTRAF, RPL21, DNAJB9, ACTA1, SPCS2P4, RPS20, NSA2, TMA7, STATH, DEFB1, CMPK2, LAP3, HADHB, DDX5, IFI44L, YWHAQ, ZG16B, NFKBIZ, RPL9, KLF4, TPT1, RAB27B, DCAF6, SPCS1,
NCOA7, CDKN1B, NARS1, RPL15, IFI6, NPTN, LOC100287927, NDUFB5, MYL1, PRNP, SMR3B, TMSB4X, SERPINA3, PDIA6, DSP, RPS11, PTTG1IP, MUC19, ALDH1A3, CCL28, IGK, MMP7, TPM1, HLA-J, MT-ATP6,
CNBP, SERINC1, CSTA, CREG1, C3, TCN1, NME7

Down-regulated or lower (393):
RPLP1, RPS18, IGLC7, SEC11A, PHB2, KCNN4, TCEAL4, RPS21, GAS6, SH3BGRL2, COX8A, NDUFA1, UFC1, OS9, NME4, PSMB3, MCRIP2, ATF4, PPIB, HAUS4, PLP2, SLITRK6, SOD1, ATP6V0B, EPB41L4A-AS1,
COXFA4, RAB1B, TSPO, NDUFB9, HEXB, RPLP0P6, NDUFC1, NPDC1, TOMM6, RPS14P3, NDUFA13, PFDN5, COX7C, NDUFB11, MGLL, COX5B, KRT15, TPD52L1, LOC652493, QARS, FOLR1, ABHD14B, CUTA, RPL18, RPL19,
PHB1, CD81, DAD1, CYB5R2, TUBB, MUC5B, ATP5F1D, NDUFB2, AZGP1, BCAP31, FUCA1, NACA, MIEN1, GABARAP, RPL12, FOXC1, EEF2, FCGRT, CHMP2A, HSPB1, TUBB4B, IGLL3P, EDF1, NPC2, ANAPC11,
RACK1, MAN2B1, NOP53, H2AJ, TPI1, EIF4A1, RPS7, HSPA1A, CSTB, TCEAL2, STRA13, PLD3, RPL8, ATP5MJ, CTSF, YBX1, H3-3B, ACADVL, MYDGF, ATP5F1B, SELENOW, ELAPOR1, VAMP8, ATP5F1E, CKMT1A,
PHGDH, SEC31B, CNPY2, S100A16, RPS16, HSPA1B, IGBP1, TMEM205, CANT1, PDLIM1, RPL35A, SGK1, TSPAN1, OST4, SSR2, SPINT2, NOMO2, MT-CO3, RPS2, TMBIM6, CHID1, RPL13AP6, GPX1, GPAA1, CUEDC2,
TUFM, COX6B1, APOD, PSME1, RPL36A, RTN3, GRN, TAGLN2, CLIC1, EIF3CL, FAM3D, CDIPT, MRPS24, NDUFC2, SFN, ALDH9A1, PRDX5, RPL11, CD99, FIS1, PLTP, LAMTOR4, STARD10, RPS19, NDUFS6,
LGALS3BP, CD63, RPS8, MGST2, PRDX1, PLPP2, ODAM, ATP5MC3, SCGB3A1, TRIM29, ATP6V1F, HPSE, ATP5PF, TIMP1, LGALS3, FBL, CST3, TUBA1C, RPS24, SHISA5, RPL13, SPDEF, RPL34, PTGES3, COX6A1,
SRP14, RPL22, RPL36, RABAC1, EIF4H, PSMC5, POLR2E, GNG5, ALDH2, TMEM258, RPL28, CLU, EIF3D, GAPDH, DHCR24, ROMO1, DDX39B, HTRA1, SLC25A5, BRI3, CLSTN1, KRT19, RPL7A, STUB1, SRSF9,
DLK1, ATRAID, MICOS13, HDLBP, TFF3, KLK12, VPS28, MZT2A, RAB25, ARF1, ATP6AP1, GPX4, SEC13, CLDN10, CTNNBIP1, ETFB, ATP1B1, MT2A, ICAM3, PEBP1, COX6C, GNB2, SLC25A6, MTCH1, GFUS,
EIF3G, BLCAP, UQCRC1, SMDT1, ECI1, KLK11, TMED3, FAU, VKORC1, KRT5, LSR, PSAP, AQP5, EIF4B, CD151, DAP, MT-ND2, RPS15, TCF25, GGTA1P, TMEM178A, CTSB, TUBA1B, RPL3, VPS51,
SSR4, BACE2, SCGB2A1, ERP29, RPL4, HSPA8, GPI, HSP90AA1, DCXR, HEY1, SLC25A3, ASS1, NANS, TUBB3, RAB5IF, VAT1, RHCE, PPIA, NAXE, MSLN, HEBP2, RPL35, CALML5, BSCL2, MT-CO2,
P4HB, TRMT112, RPS13, CSNK2B, SELENOM, IMPDH2, NDUFB1, CKAP4, AQP3, DBI, H4C3, SLC13A2, AMY1A, COL6A3, EIF3K, HINT2, TMC4, FTL, RPS17, DANCR, BPIFB2, SNRNP25, NHERF1, RPS6, RPL23A,
ERGIC3, PSMD8, CES1, MRPL49, PRSS8, FXYD3, CD59, SNHG8, ATP6V0E2, CD9, NME1-NME2, SYTL1, PEMT, ECH1, RPLP0, RPL24, UXT, NAGK, BEX3, PTMA, UQCRH, NDUFA3, CHCHD10, RAB13, ANG,
MIF, RPS3, TRIR, RPLP2, LRP11, IRX3, CYC1, KRT18, LAMTOR1, ELOB, DTX4, RPL29, APRT, TMEM147, TMEM125, MKNK2, BLVRB, SNHG19, MEA1, CFD, TPRG1L, CAT, CHCHD2, COX4I1, TOMM7,
CRACR2B, SMCO4, DDIT4, KRT14, RETREG3, CSRP1, PPP1R1B, ATP1A1, PARK7, VDAC2, NDUFS5, UQCRFS1, POLR2L, UBA52, C12orf57, SYNGR2, RPL13A, SDF4, TSTD1, ATP5MC2, CYB561, RPS5, PFN1, IFITM3, NDRG1,
NDUFA11, EEF1G, FTH1, PSMB5, UQCR10, RNASEK, RPS9, HSD17B8, RPL23, KRTCAP3, FCGBP, RPSA, SEC11C, NKX2-3, UQCRQ, CRIP1, MAGED1, ALDOA

Set: Sjogren's syndrome DOID-12894 human GSE23117 sample 888
Study: GSE23117
